DCHS1
Homo sapiens, CM4AI KOLF21J CRISPRi Gene Perturbation Atlas, Harmonizome

Up-regulated genes (243):
ABHD15, ACADL, ACOT12, ADAD2, ADAM20, ADAT3, ADCK5, ADGRD1, ADH6, ADRA1B, AFF1, APOB, AQP6, ARF1, ARL13A, ARMCX5-GPRASP2, ASCL5, ATP10B, BARX1, BDKRB2, BIN2, C17orf78, C19orf84, C1orf105, C20orf144,
C3orf80, CABCOCO1, CATSPERZ, CCDC121, CCDC9B, CCL27, CCN3, CCN6, CD177, CD27, CD8B, CDC45, CDH13, CELA2B, CEP112, CEP295NL, CFAP299, CHRND, CIMIP6, CKM, COL8A1, COLEC10, COTL1, CRTAM, CRYZL2P-SEC16B,
CSRP3, CYP27B1, DDX3X, DHRS2, DNAH12, DPH1, DSG4, EFCAB12, EMCN, EPO, ERCC6L, EYA1, F11, FADS6, FAM216B, FAM221B, FAM81B, FAM90A1, FBLIM1, FGL2, FIBIN, FOXN4, FOXO6, FOXP4, FPGT,
FSCN2, G3BP1, GALR2, GBA3, GDF6, GDPD4, GIMAP8, GJA5, GJB5, GMPR, GOLGA6C, GPR156, GPR55, GRAP, GSC2, GSX2, GYPB, H3-7, H3C3, H4C1, HJV, HLA-DRB1, HMGB4, HPR, HSD11B1,
HSD3B7, IFI27, IGSF21, IL12A, ISX, KASH5, KCNJ4, KCNN4, KHDC3L, KIF19, KLHL35, KLRK1, LEKR1, LGALS7B, LGR5, LIPJ, LMNTD2, LTBP1, LTV1, LY6G5C, LYG1, MCCD1, MEIKIN, MEIOSIN, MIEN1,
MINAR2, MIP, MITF, MRLN, MRRF, MST1, MTHFSD, MTOR, MUC20, MYL10, MYOCOS, MYZAP, NCF4, NCKAP5L, NDUFAF3, NEUROD1, NFE2, NIBAN3, NIM1K, NKIRAS1, NPIPB8, NSUN7, NTRK2, OGFR, OLFML1,
OR2L3, OR2L5, PANO1, PAX5, PBOV1, PCDHA11, PCDHA2, PCDHGB3, PEAR1, PEX7, PFN4, PIGN, PIRT, PIWIL1, PLAAT5, PODNL1, PRR18, PRR4, PRSS21, PRSS36, PRSS51, PTGIS, PTGS2, RAMP3, RANBP3,
RBM20, RGS11, RNASE2, ROBO4, S100A14, S100B, SCGB1A1, SCGB3A2, SCN1A, SELPLG, SERPINA12, SHD, SLA, SLC18A3, SLC22A25, SLC22A31, SLC22A9, SLC38A3, SMNDC1, SOX5, SPACDR, SPAM1, SPATA22, SPEF2, SPTBN5,
STMND1, SULT1A4, SULT1C3, SYCP1, SYDE1, TAF4, TAS2R60, TBX1, TCN1, TF, TLR1, TMEM167B, TMEM190, TMEM217, TMEM31, TMEM42, TMOD4, TMPRSS13, TMPRSS5, TNFSF4, TNFSF9, TOR3A, TRIM65, TRPM1, TSLP,
TSPAN1, TTC36, TTLL9, TUFT1, UBE2H, UBXN10, UGT1A8, ULK2, UQCRQ, UTS2, ZCCHC18, ZNF266, ZNF441, ZNF541, ZNF582, ZNF713, ZNF768, ZSCAN30
